Gene set: LJP005 MDAMB231 3H-WH-4-025-10
Species: Homo sapiens
Database: Enrichr library LINCS L1000 Chem Pert
Set type: genes differentially expressed after treatment with a drug or compound
Resource: https://clue.io/

Up-regulated or higher (29):
- RXRA (retinoid X receptor alpha)
- DDIT4 (DNA damage inducible transcript 4)
- MCUB (mitochondrial calcium uniporter dominant negative subunit beta)
- HCAR3 (hydroxycarboxylic acid receptor 3)
- TSC22D3 (TSC22 domain family member 3)
- FCGBP (Fc gamma binding protein)
- BCAT1 (branched chain amino acid transaminase 1)
- ABL1 (ABL proto-oncogene 1, non-receptor tyrosine kinase)
- CDKN1A (cyclin dependent kinase inhibitor 1A)
- ZNF331 (zinc finger protein 331)
- ZFP36 (ZFP36 zinc finger CCCH-type)
- AKR1B10 (aldo-keto reductase family 1 member B10)
- TIPARP (TCDD inducible poly(ADP-ribose) polymerase)
- LYPD1 (LY6/PLAUR domain containing 1)
- ARL4C (ARF like GTPase 4C)
- TNFAIP3 (TNF alpha induced protein 3)
- TSKU (tsukushi, small leucine rich proteoglycan)
- PBX3 (PBX homeobox 3)
- GALNT6 (polypeptide N-acetylgalactosaminyltransferase 6)
- INSIG1 (insulin induced gene 1)
- NFIL3 (nuclear factor, interleukin 3 regulated)
- KDM3A (lysine demethylase 3A)
- IL1R1 (interleukin 1 receptor type 1)
- CDKN1B (cyclin dependent kinase inhibitor 1B)
- GATM (glycine amidinotransferase)
- HBB (hemoglobin subunit beta)
- NFKBIA (NFKB inhibitor alpha)
- LY6D (lymphocyte antigen 6 family member D)
- RGS2 (regulator of G protein signaling 2)

Down-regulated or lower (66):
- FST (follistatin)
- DKK1 (dickkopf Wnt signaling pathway inhibitor 1)
- GPX1 (glutathione peroxidase 1)
- CHGB (chromogranin B)
- MYC (MYC proto-oncogene, bHLH transcription factor)
- COL5A2 (collagen type V alpha 2 chain)
- AGTR1 (angiotensin II receptor type 1)
- FOSL1 (FOS like 1, AP-1 transcription factor subunit)
- ITGA6 (integrin subunit alpha 6)
- DUSP6 (dual specificity phosphatase 6)
- SLC1A1 (solute carrier family 1 member 1)
- DNAJC6 (DnaJ heat shock protein family (Hsp40) member C6)
- TFF3 (trefoil factor 3)
- CADM1 (cell adhesion molecule 1)
- CAPN1 (calpain 1)
- RTN1 (reticulon 1)
- BEX1 (brain expressed X-linked 1)
- TFF1 (trefoil factor 1)
- TPD52L1 (TPD52 like 1)
- SH3BGRL (SH3 domain binding glutamate rich protein like)
- SOX9 (SRY-box transcription factor 9)
- MAP7 (microtubule associated protein 7)
- ADCY1 (adenylate cyclase 1)
- PPP3CA (protein phosphatase 3 catalytic subunit alpha)
- BANK1 (B cell scaffold protein with ankyrin repeats 1)
- PHLDA1 (pleckstrin homology like domain family A member 1)
- SPRY2 (sprouty RTK signaling antagonist 2)
- DDX3Y (DEAD-box helicase 3 Y-linked)
- GUCY1A1 (guanylate cyclase 1 soluble subunit alpha 1)
- PMAIP1 (phorbol-12-myristate-13-acetate-induced protein 1)
- TMEM158 (transmembrane protein 158)
- CDK5R1 (cyclin dependent kinase 5 regulatory subunit 1)
- HES1 (hes family bHLH transcription factor 1)
- EHF (ETS homologous factor)
- PLAT (plasminogen activator, tissue type)
- MYBL1 (MYB proto-oncogene like 1)
- NRGN (neurogranin)
- MS4A1 (membrane spanning 4-domains A1)
- PTPRO (protein tyrosine phosphatase receptor type O)
- CST3 (cystatin C)
- FN1 (fibronectin 1)
- FOLH1 (folate hydrolase 1)
- GRIA2 (glutamate ionotropic receptor AMPA type subunit 2)
- PROM1 (prominin 1)
- CAMK2N1 (calcium/calmodulin dependent protein kinase II inhibitor 1)
- NPY1R (neuropeptide Y receptor Y1)
- CD24 (CD24 molecule)
- JUN (Jun proto-oncogene, AP-1 transcription factor subunit)
- ADRB2 (adrenoceptor beta 2)
- CCND2 (cyclin D2)
- CCN1 (cellular communication network factor 1)
- BMP4 (bone morphogenetic protein 4)
- PRKCB (protein kinase C beta)
- MICAL2 (microtubule associated monooxygenase, calponin and LIM domain containing 2)
- EIF1AY (eukaryotic translation initiation factor 1A Y-linked)
- SFRP1 (secreted frizzled related protein 1)
- EREG (epiregulin)
- CCN2 (cellular communication network factor 2)
- ZBTB18 (zinc finger and BTB domain containing 18)
- GADD45A (growth arrest and DNA damage inducible alpha)
- LTF (lactotransferrin)
- SPARC (secreted protein acidic and cysteine rich)
- NEBL (nebulette)
- JAG1 (jagged canonical Notch ligand 1)
- PHLDA2 (pleckstrin homology like domain family A member 2)
- THBS1 (thrombospondin 1)
